Organism: Homo sapiens
Source: Enrichr library LINCS L1000 Chem Pert
Set type: genes differentially expressed after treatment with a drug or compound
Resource: https://clue.io/

Up-regulated or higher (20):
ADGRE3, AP2S1, BMAL1, BNIP3, BRCA2, CRK, DMP1, IL12A, NENF, NOX1, NR4A3, NTRK2, OAS1, PDE4DIP, PTPN22, REEP4, SLC27A3, SMYD3, SPEN, TCFL5

Down-regulated or lower (20):
ABAT, ABCA1, ACO2, AKAP13, APOB, ASB4, ATP6V0E1, CASP6, CGGBP1, DUSP7, ENTPD6, ERAP1, ERG28, ESYT1, HNRNPH2, HRH1, POLD4, PPP1R17, SKIC2, SNHG20

Gene list: CPC007 VCAP 6H-BRD-K37372998-10.0
